# Medroxyprogesterone acetate_CHP-212

Organism: Homo sapiens
Source: Harmonizome dataset Tahoe Therapeutics Tahoe 100M Perturbation Atlas
Set type: drug perturbation
Association: gene-drug perturbation associations by differential expression of gene following drug perturbation
Measurement: gene expression by RNA-seq

Medroxyprogesterone acetate perturbation in CHP-212 cell line (Tahoe Therapeutics)

Increased expression (100):
TRIO IGF2 NALF1 GAPDH IGFBP3 FNDC3B THSD4 EEF1G MYCN STAT1 PCBP3 MSI2 PTPRM EXOC4 NRG1 BCAS3 PCCA HIP1 UNC5B PRRC2C RGS5 UBR5 FAM13A GNG2 ANTXR1
MED13L AHR RNF213 CREBBP GREM2 RIGI SLITRK6 SIK2 RPTOR TRIM24 PABPC1 ADAM10 CUX1 RNF150 PRKAR1A CNOT1 PCNX2 SMURF2 NAMPT MX1 RAD51B NRP1 BIRC6 EXT1 KCTD16
ASH1L HIVEP2 EEF2 ZMIZ1 PRPF40A MED13 HAS2 CTSB PDZRN3 GATA3 PRRC2B RABGAP1L TENM4 APLP2 MEF2A PLAT LRFN5 RUNX1 ITGA2 RGS4 LIMCH1 ARRDC3 PRKDC KLF9 ACTN1
CREB3L2 DNMBP COL4A1 SMYD3 DTNA TRIM25 FKBP1A NFE2L1 ARID1B THBS1 PHF3 OGT MLLT3 ASCC3 RARA RNF144A EGFR VPS13B AKAP12 PTPRE TUT4 SFTPA2 RET LIMS1 PDE4B

Decreased expression (100):
DDX1, PTMA, MAP1B, VIM, HSPA5, TPT1, EIF1, VCL, TMSB10, ARIH1, PLCB1, COL3A1, SCN9A, CENPF, RPL38, RPS24, LINGO2, RPL31, NAP1L1, COL1A1, ASPM, TOMM20, SYT1, KPNB1, GPC5,
S100A6, CKAP5, RPL19, DSTN, TMEM87A, RPL5, NREP, ZNF609, TRIB2, RPS6, LCORL, KLF7, ZSWIM6, WDR45B, AHNAK, MT2A, KAT6B, ACBD6, GLG1, TPM4, AUH, PPP1R13B, SLC7A11, LPP, SMARCC1,
ASAP1, YY1, BRD4, PSD3, OSBPL1A, TLK2, CTDSPL2, IGFBP4, GOLGA4, ARPP19, MDM2, ANKS1B, PPM1D, RPLP2, DST, RPS5, AEBP2, USP34, SEPTIN9, RAB6A, SUCO, TOP2A, RPL26, RACK1, XRCC6,
MAP3K2, FMNL2, TENT5A, FOXK2, RPS23, CCDC57, SEL1L, SRPK2, PHLPP1, RAD21, PHF21A, PRR11, PPP6R3, RASSF8, SCLT1, KDM3A, INSIG2, SGIP1, ARID2, FRMD4A, LMNA, SENP6, FOXP1, FBXW7, TIMP3
